LJP006 MCF7 24H-WZ-4-145-3.33
Homo sapiens, Enrichr library LINCS L1000 Chem Pert

Set type: genes differentially expressed after treatment with a drug or compound
Resource: https://clue.io/

Up-regulated or higher (36):
TPP1, FEZ1, ZNF91, CCN2, MT1F, AAMDC, CFI, GRAMD2B, AKR1C2, RPS4Y1, CPT1A, ALDOC, C1RL, RPS27L, RNF128, CAMK2N1, SCNN1A, TSC22D3, AKR1C1, AOC1, PLEKHB1, TFPI2, GRN, TF, DDX3Y,
CTSL, C1QA, CCL8, RNASET2, PRAME, PTN, PRUNE2, CLEC2B, MLLT11, GLRX, TSKU

Down-regulated or lower (37):
AUTS2, BIRC5, CCNA2, CCNF, CDC6, CEACAM5, COL5A1, DLK1, EMP3, ENO1, EREG, GTSE1, HMGB1, ID1, IGHD, KLHL21, LBR, LMNB1, MCM4, MRTO4, MYBL2, NEK2, NPY1R, NR2F2, PAPSS2,
PARP2, PFKFB3, PLK1, PRKAR2B, SEMA3C, SMC1A, SOX4, TACC3, TMPO, TUBA4A, UBE2C, USP7
